Gene set: LJP006 A375 24H-mitoxantrone-1.11
Species: Homo sapiens
Database: Enrichr library LINCS L1000 Chem Pert
Set type: genes differentially expressed after treatment with a drug or compound
Resource: https://clue.io/

Up-regulated or higher (107):
ABHD4, ACKR3, ACTA2, ADAT1, AKAP8L, AMDHD2, AMOTL2, ANGPTL2, ARL4C, ASS1, ATF3, BHLHE41, BRD2, BTG2, CADM1, CCL4, CCN1, CCND2, CD55, CDKN1A, CLGN, CXCR4, CYB5R1, DDB2, DUSP1,
DYRK3, EGR1, EGR2, F13A1, FAS, FDXR, FHL2, FILIP1L, FOS, FOSB, FOSL2, G0S2, GADD45A, GADD45B, GAS6, GDF15, GEM, H1-2, H2AC6, H2BC12, H2BC12L, H2BC5, HLA-DQA1, HMOX1, HSPBAP1,
ID2, IER5, IFI27, IFRD1, IGHM, IL1B, JAM2, JUN, JUNB, KLF10, KLF4, MDM2, MIR22HG, MOSPD1, MXRA5, NCF2, NR4A1, NR4A2, NR4A3, NRCAM, NUPR1, ODC1, PALLD, PEG3, PHLDA3,
PIK3R3, PLK2, PMAIP1, PPP1R15A, PTGER4, PTN, PTP4A1, RARRES2, RGS2, RHOB, RIOK3, RRAD, RRAGD, SAT1, SCNN1A, SCPEP1, SERPINE1, SFN, STAT1, SYBU, TFRC, TIGAR, TP53I3, TRIM22, TTC39A,
TXNL4B, UCP2, XIST, ZC2HC1A, ZFPM2, ZMAT3, ZNF331

Down-regulated or lower (103):
ADGRG6, ALDH1A1, ANK3, ANP32E, ANXA1, APOBEC3B, ARHGEF12, ARL6IP1, ASPM, AURKA, BIRC5, BUB1, CACYBP, CBX5, CCNA2, CCNB2, CCNF, CDC20, CDC25A, CDCA3, CDK1, CDKN3, CENPA, CENPF, CENPN,
CEP55, CHEK2, DCK, DLGAP5, DNM1L, ERBB3, FOXM1, FXYD5, GINS1, GRIA2, GTSE1, HMMR, HPGD, IMPA2, JADE2, KIF11, KIF14, KIF15, KIF18B, KIF20A, KIF23, KIF4A, LBR, LMNB1, LPAR1,
MAD2L1, MAP7, MCM10, MCM3, MCM4, MCM6, MELK, MKI67, MMP7, MSH6, NCAPG, NCAPG2, NCAPH, NDC80, NEIL3, NETO2, NME4, NR2F2, NRGN, NUCKS1, PDS5A, PLK1, PMP22, POLE2, POLR2I,
PRC1, PXMP2, QPCT, RACGAP1, RRM2, S100A12, SAP30, SEPHS1, SPARC, SPC25, SPINK1, SUV39H1, TACC3, TGM2, TIAM1, TIMM9, TLCD3A, TMEM97, TMPO, TNS3, TOP2A, TPX2, TRIP13, TTK, TUBB,
UAP1, UBE2C, VRK1
